Set: CRCGN008_HEPG2_24H:F14
Species: Homo sapiens
Database: Harmonizome dataset Carcinogenome Chemical Perturbation Carcinogenicity Signatures
Description: dehydroisoandosterone 20.0 um perturbation at 24 h in HEPG2 (Carcinogenome)
Set type: small molecule perturbation
Association: gene-small molecule perturbation associations by differential expression of gene following small molecule perturbation
Measurement: gene expression by L1000 assay

Increased expression (42):
- P4HTM (prolyl 4-hydroxylase, transmembrane)
- ABCC5 (ATP binding cassette subfamily C member 5)
- HLA-DMA (major histocompatibility complex, class II, DM alpha)
- NUDT9 (nudix hydrolase 9)
- INPP4B (inositol polyphosphate-4-phosphatase type II B)
- ADRB2 (adrenoceptor beta 2)
- MYLK (myosin light chain kinase)
- SH3D19 (SH3 domain containing 19)
- PRR15L (proline rich 15 like)
- CDC45 (cell division cycle 45)
- ALDOC (aldolase, fructose-bisphosphate C)
- DCUN1D4 (defective in cullin neddylation 1 domain containing 4)
- CCNF (cyclin F)
- BPHL (biphenyl hydrolase like)
- SFTPB (surfactant protein B)
- ORM1 (orosomucoid 1)
- GRWD1 (glutamate rich WD repeat containing 1)
- ADGRG1 (adhesion G protein-coupled receptor G1)
- APOB (apolipoprotein B)
- SRC (SRC proto-oncogene, non-receptor tyrosine kinase)
- ORM2 (orosomucoid 2)
- CYCS (cytochrome c, somatic)
- AXIN1 (axin 1)
- TIAM1 (TIAM Rac1 associated GEF 1)
- NFATC4 (nuclear factor of activated T cells 4)
- AMBP (alpha-1-microglobulin/bikunin precursor)
- CYP27A1 (cytochrome P450 family 27 subfamily A member 1)
- APOC3 (apolipoprotein C3)
- CES1 (carboxylesterase 1)
- CEP57 (centrosomal protein 57)
- KLHL9 (kelch like family member 9)
- SKIC2 (SKI2 subunit of superkiller complex)
- TNIP1 (TNFAIP3 interacting protein 1)
- GARRE1 (granule associated Rac and RHOG effector 1)
- RRS1 (regulator of ribosome synthesis 1)
- HOMER2 (homer scaffold protein 2)
- ENTPD6 (ectonucleoside triphosphate diphosphohydrolase 6)
- CAPN2 (calpain 2)
- GSTT1 (glutathione S-transferase theta 1)
- MYOM1 (myomesin 1)
- NRSN2 (neurensin 2)
- SPTBN2 (spectrin beta, non-erythrocytic 2)

Decreased expression (44):
LDHD DHRS7 IARS2 CD320 CCNB2 HERPUD1 TLCD3A ELAC2 MAP7 ABL1 MRPS16 ITFG1 NGRN FGFR4 PRPF4 CRK OXA1L FABP5 SNX11 ATP6V1D EIF2B2 RFC2 CLIC4 DERA CCP110
MRPL58 TXNDC9 BASP1 ACOT13 CTC1 ZNF536 ABCB1 HSPA8 GRM3 ASCC1 NRIP1 VPS26A POMT1 TPK1 GLOD4 LRP2 FUT8 ASPA TUBB6
